Organism: Homo sapiens
Source: Harmonizome dataset CMAP Signatures of Differentially Expressed Genes for Small Molecules
Set type: small molecule perturbation
Association: gene-small molecule associations by differential expression of gene following small molecule perturbation
Measurement: gene expression by microarray

Increased expression (98):
ACAP1 ACSL5 AK1 APOL3 ATF3 ATP10D BATF3 BMP8A C10orf95 CA5B CCDC134 CCDC85C CCRL2 CD6 CD82 CDC42EP1 CDC42EP3 CEACAM5 CLCN6 CNTNAP1 COL9A3 COX6A2 CR1 CSF1 CTSF
DDX60 DEFA5 EGR1 EHBP1L1 FADS3 FAM131A FAM174B FKBP10 FSTL1 FZR1 GBP1 GRIP2 GRM8 H1-6 HLA-DPA1 HMOX1 HOXC8 HSPB6 HYAL3 IDS IFIT1 INHBE IRS4 ISG20 KCNK10
KCNMA1 KCNN1 KRT31 LARP6 LRRC17 LRRFIP1 MAFF MAP2K5 MLLT10 MYEF2 MYOZ3 NID1 NR4A1 NTF3 NUPR1 OASL OPCML OSGIN1 PADI3 PCDH12 PCDHGB5 PER1 PLA2G6 POPDC3 PRB1
PSG5 RAB6A RELB RFXAP RREB1 RUNX3 SDC3 SDHD SERPINB8 SETBP1 SHFL SIDT2 SLC2A3 SNPH TCP11L1 TGFA TLE4 TMPRSS6 TRIM49 TSC22D4 URB1 XRCC4 ZNF446

Decreased expression (100):
- CCS (copper chaperone for superoxide dismutase)
- TMC7 (transmembrane channel like 7)
- KLHL26 (kelch like family member 26)
- RASSF1 (Ras association domain family member 1)
- L2HGDH (L-2-hydroxyglutarate dehydrogenase)
- CASD1 (CAS1 domain sialic acid O acetyltransferase 1)
- H2AC17 (H2A clustered histone 17)
- ZNF34 (zinc finger protein 34)
- PYCR3 (pyrroline-5-carboxylate reductase 3)
- DYRK3 (dual specificity tyrosine phosphorylation regulated kinase 3)
- ACTL8 (actin like 8)
- HIRIP3 (HIRA interacting protein 3)
- NUDT2 (nudix hydrolase 2)
- LMNB1 (lamin B1)
- OGDH (oxoglutarate dehydrogenase)
- MAP9 (microtubule associated protein 9)
- NFE2L3 (NFE2 like bZIP transcription factor 3)
- PLCB3 (phospholipase C beta 3)
- PLA2G12A (phospholipase A2 group XIIA)
- TET3 (tet methylcytosine dioxygenase 3)
- FBXW7 (F-box and WD repeat domain containing 7)
- ZNF254 (zinc finger protein 254)
- WLS (Wnt ligand secretion mediator)
- TRMU (tRNA mitochondrial 2-thiouridylase)
- MFSD11 (major facilitator superfamily domain containing 11)
- GALK1 (galactokinase 1)
- TRAF2 (TNF receptor associated factor 2)
- SPSB1 (splA/ryanodine receptor domain and SOCS box containing 1)
- STK3 (serine/threonine kinase 3)
- PRKX (protein kinase cAMP-dependent X-linked catalytic subunit)
- CBL (Cbl proto-oncogene)
- ELK4 (ETS transcription factor ELK4)
- TBX19 (T-box transcription factor 19)
- ODF2 (outer dense fiber of sperm tails 2)
- ZBTB25 (zinc finger and BTB domain containing 25)
- KDM5C (lysine demethylase 5C)
- NECAB3 (N-terminal EF-hand calcium binding protein 3)
- NEK11 (NIMA related kinase 11)
- GIT1 (GIT ArfGAP 1)
- SLC2A4RG (SLC2A4 regulator)
- STX1A (syntaxin 1A)
- MLYCD (malonyl-CoA decarboxylase)
- CLDN15 (claudin 15)
- SYCP2 (synaptonemal complex protein 2)
- EFNA3 (ephrin A3)
- MPI (mannose phosphate isomerase)
- ELOVL4 (ELOVL fatty acid elongase 4)
- H1-3 (H1.3 linker histone, cluster member)
- LGR4 (leucine rich repeat containing G protein-coupled receptor 4)
- CA11 (carbonic anhydrase 11 (inactive))
- TSSC4 (tumor suppressing subtransferable candidate 4)
- RPUSD2 (RNA pseudouridine synthase domain containing 2)
- ZNF189 (zinc finger protein 189)
- DUSP8 (dual specificity phosphatase 8)
- OXR1 (oxidation resistance 1)
- AKAP12 (A-kinase anchoring protein 12)
- IFI27 (interferon alpha inducible protein 27)
- TMEM115 (transmembrane protein 115)
- RBL1 (RB transcriptional corepressor like 1)
- CWC25 (CWC25 spliceosome associated protein)
- HSPA1L (heat shock protein family A (Hsp70) member 1 like)
- TESK1 (testis associated actin remodelling kinase 1)
- STK26 (serine/threonine kinase 26)
- ZNF280D (zinc finger protein 280D)
- PANK4 (pantothenate kinase 4 (inactive))
- GNA12 (G protein subunit alpha 12)
- SPC25 (SPC25 component of NDC80 kinetochore complex)
- ZNF668 (zinc finger protein 668)
- TAF13 (TATA-box binding protein associated factor 13)
- TUBA3D (tubulin alpha 3d)
- DEAF1 (DEAF1 transcription factor)
- ACTR8 (actin related protein 8)
- CBLL1 (Cbl proto-oncogene like 1)
- GJA1 (gap junction protein alpha 1)
- ASH1L (ASH1 like histone lysine methyltransferase)
- FAAP24 (FA core complex associated protein 24)
- TRABD (TraB domain containing)
- CORO1A (coronin 1A)
- HP1BP3 (heterochromatin protein 1 binding protein 3)
- ERMAP (erythroblast membrane associated protein (Scianna blood group))
- TM7SF3 (transmembrane 7 superfamily member 3)
- TAF15 (TATA-box binding protein associated factor 15)
- E2F8 (E2F transcription factor 8)
- CYP20A1 (cytochrome P450 family 20 subfamily A member 1)
- ABCC6 (ATP binding cassette subfamily C member 6)
- PLCD1 (phospholipase C delta 1)
- KPTN (kaptin, actin binding protein)
- OR7E156P (olfactory receptor family 7 subfamily E member 156 pseudogene)
- MAMLD1 (mastermind like domain containing 1)
- BCL11B (BCL11 transcription factor B)
- PEX11A (peroxisomal biogenesis factor 11 alpha)
- CPAP (centrosome assembly and centriole elongation protein)
- IFI6 (interferon alpha inducible protein 6)
- POM121 (POM121 transmembrane nucleoporin)
- CPTP (ceramide-1-phosphate transfer protein)
- CLUHP3 (CLUH pseudogene 3)
- FBXO5 (F-box protein 5)
- PRICKLE3 (prickle planar cell polarity protein 3)
- SIX1 (SIX homeobox 1)
- GATA4 (GATA binding protein 4)

Set: miconazole-4960
